# SRSF7

Organism: Homo sapiens
Source: CM4AI KOLF21J CRISPRi Gene Perturbation Atlas, Harmonizome

Up-regulated genes (239):
A1CF, AASDHPPT, ACTR1A, ADGRG3, AFG2A, AHNAK, AJM1, ALDH8A1, ALDH9A1, ALOX15, ANXA2R, APOH, APOL3, ARHGEF25, ARHGEF9, ARMS2, ARRDC4, ASGR2, BIRC3, BLZF1, BTBD16, BTK, BTN3A3, BTNL8, C18orf63,
C2orf66, C3orf22, CACTIN, CAMK2B, CARD18, CARMIL3, CBY3, CCDC17, CCDC68, CCNB3, CCR8, CD164L2, CD34, CD48, CD8B2, CDK11A, CES4A, CFAP100, CFAP61, CFHR3, CH25H, CHAD, CHADL, CHRNA9, CLDN22,
CLEC14A, COL6A6, CRHR1, CRYGN, CRYZL2P-SEC16B, CSF3R, CYB561D1, CYP1A1, DAND5, DDI2, DERPC, DLL4, DNAAF1, DNAH5, DUSP8, ELOVL3, EOMES, EPN1, ERGIC1, ERVFRD-1, FAIM2, FAM131C, FAM180A, FATE1, FBXW5,
FETUB, FLACC1, FZD9, GDA, GH2, GJA5, GLYAT, GPR6, GPRASP1, H2BC5, H4C15, HCST, HERC3, HK2, HMGB1, HRCT1, HSD17B8, ICAM5, IKBKB, IKBKE, IRF4, IRS1, ISCA1, KANK4, KASH5,
KCNJ1, KCNK9, KIF20A, KLRK1, KMO, KRT19, KRT80, LCP2, LGALS14, LGR6, LOX, LPAR4, LPIN2, LRRC19, LRRC24, LRRC32, LRRC46, LRRC56, LRRK1, LTB, LVRN, LY6G6D, MCFD2, MFSD2A, MIDN,
MINDY4B, MMP10, MMP13, MMP19, MRC2, MRPL50, MS4A15, MSH4, MSMP, MSX1, MZB1, MZT1, NAP1L5, NAT1, NHLH1, NHLH2, NIM1K, NLRP5, NOC3L, NOS2, NPSR1, NRM, NTRK2, OLIG2, OPA3,
OPRK1, OPRL1, OPTC, OR2A42, OR2AG1, OR2AT4, OR2D2, OR3A1, OR52P1, OTOS, PAPOLB, PCDH8, PCDHB10, PCDHGB3, PDCD1LG2, PGM3, PGM5, PI16, PIK3C2G, PLAU, PLEKHN1, PLK3, PLS1, PLSCR2, POPDC1,
POTEJ, PPIC, PPP1R3C, PRAP1, PRG2, PROC, PRR23A, PRR4, PSME2, PSORS1C1, PYDC1, QTRT1, RGPD1, RIN3, RNASEH2A, RSPH10B, SAMD7, SHC4, SHE, SHOX2, SKIL, SLC22A6, SLC28A1, SLC35G3, SLC5A11,
SMIM28, SMIM41, SMPD1, SNTB1, SNX21, SOSTDC1, SP5, SPAAR, SPDYC, SPINK14, SRL, SSTR1, SSTR5, SULT2B1, SYNE2, TAT, TBX15, TCN1, TENT5D, THSD8, TM4SF20, TMEM178B, TMEM204, TMEM233, TMEM45B,
TMEM79, TNNI1, TOPAZ1, TTC9, UNC5CL, USP50, WBP1L, WDR5B, WNT9B, ZBTB16, ZFP92, ZGPAT, ZNF273, ZNF831
